# Single-Cell Cdk7 Anti-Pd-1 Combination GSE129299 1

Organism: Mus musculus
Source: Enrichr library RNAseq Automatic GEO Signatures Mouse
Set type: genes differentially expressed between conditions of a GEO RNA-seq study

Up-regulated or higher (250):
Ccno, Galnt13, Vgf, Fam111a, Icosl, Usp43, Srxn1, Lonrf3, Depdc7, Caprin2, Fbxo45, Fam81a, Crip1, Acap3, Pmel, Slc25a15, Deup1, Plau, Nes, Mtrfr, Ahi1, Zdhhc6, Sdc1, Slc35b2, Fgl2,
Nptxr, Eepd1, Bnip5, Pgp, St3gal4, Crb2, Necab1, Nans, Fbxo2, Cdh4, Aldh1a3, Lamb2, Plk5, Ildr2, Rln1, Isoc2a, Sdk1, Nrsn1, Prkn, Camk2b, Cdkn1c, Etv5, Mlf1, Slc34a2, Syngr4,
Dpy19l1, Matn2, Reep1, Cfap20dc, Npr1, Cryl1, Aard, C1ql1, Gatm, Sdf2l1, Nanos1, Slc18a1, Spdya, Slc43a1, Pnp, Lmcd1, Mcidas, Gnat1, Zfp385b, Sez6, Mesp2, Nova1, Ppp1r3f, Asf1b, Trpm2,
Igfbpl1, Prdx4, Nt5dc2, Podxl2, Trp53inp1, H2ac19, Sgsh, Tnfrsf1b, Fam131b, Klf10, Atrip, Spink2, Clec2l, Smim19, Ccdc62, H1f10, Mmp17, Lpl, Gabrr1, Dctpp1, Zfp185, 4930524J08Rik, Rprd1a, Fibcd1, Kcnmb4,
Serpina3f, Tmeff2, Daglb, Adcy3, Mpg, Natd1, Ppp1r1b, Kcns2, Tbx21, Sfn, Drd2, Arc, Col15a1, Crtac1, Bche, Abcg2, H3c14, Slc15a4, Cdkn1a, Igfbp3, Hap1, Fads3, Mtfp1, Sh3bgrl2, Slfn9,
Cacng4, Vwa1, Bicc1, Icam1, Slc12a4, Vsig10, Garem2, Cav2, Ccdc102a, Epha2, Lgi2, H1f2, Slc20a1, Taf13, Strip2, C2cd2, Mylk, Hspa2, Etv4, Klhl21, Nptx2, Skida1, Pik3r3, Rhod, Cygb,
Gm10053, Pag1, Vash2, Plvap, Amigo2, Gm5468, Galnt16, Ulk2, Ypel1, Fbxo41, Nicol1, Negr1, Adamts8, Rnf144b, Adora1, Snrpa1, Acsf2, Scfd2, Rnf157, Lhx2, Gsg1l, Rin3, Macrod2, Slc1a1, Sema3g,
Fam20c, Agbl3, Piezo1, Ankrd44, Pradc1, Tiam1, Gtf2a1, Manba, Als2, Qpct, Sirpa, Sh3pxd2b, Gabrd, Cln6, Plagl1, 4933406P04Rik, Nptx1, Hr, Slc16a10, Esx1, Tmem132a, Osgin2, BC067074, Nacc2, Ccne1,
Gbx2, Tlcd3a, Hhex, Chrdl1, Ikzf1, Mdga1, Popdc1, Atp1b2, Dhfr, Polr2a, Cpd, Baz1a, Anks1b, S1pr2, Enpp4, Aif1l, Plxnc1, Tmem63a, Fmo4, Map7d2, H3c15, Cd109, Wnt5b, Xylb, Neurod4,
Shisa8, Pclaf, Ankrd34b, Zfp1008, Mtap, Kirrel2, Nlrx1, Ermp1, Frrs1l, Scarb1, Pcsk6, Cdc6, Dock10, Rab31, Haus4, Kitl, Gm29666, Tpst1, Csrp1, Pmaip1, Rasa3, Chrna3, GM20678, Tigar, Slc7a2

Down-regulated or lower (250):
6820431F20Rik, Abcb8, Abcc4, Acaa1a, Adi1, Adprh, Afg3l1, Aldh16a1, Aldh18a1, Aldh2, Ankle1, Arfgef1, Arhgap18, Arhgap19, Arhgef39, Armcx5, Asns, Aspm, Atf5, Aurkb, Bcat1, Bcl11b, Birc5, Borcs7, Braf,
Brd8, Brsk1, Bub1, Camk2a, Cars1, Ccdc9, Ccnb1, Ccnb2, Cd59a, Cdc20, Cdc25c, Cdca3, Cdca8, Cdkn3, Cenpa, Cep89, Ciart, Cib3, Ckap2, Clcn6, Cnn3, Cox6a2, Crebrf, Cry2, Csf1,
D430019H16Rik, Dazap1, Dbn1, Ddx17, Ddx39a, Depdc1a, Dhx33, Dmpk, Dnaaf9, Dpysl3, Dsp, Dusp18, Dynlt1b, Eef1a1, Eef1b2, Eef1g, Ehf, Eif2s2, Eif4ebp1, Ewsr1, Fancd2, Fkbp2, Foxm1, Fut1, Fzr1,
Gas2l3, Gm10052, Gm10163, Gm10175, Gm10275, Gm13539, Gm15427, Gm15500, Gm20479, Gm20784, Gm21092, Gm21378, Gm28539, Gm7536, Gm8181, Gm9794, Got1, Gpt2, H3c1, Hax1, Hbp1, Hmga1b, Hmgxb4, Hmmr, Hnrnpa1,
Iars1, Igf1, Il13ra1, Ipo4, Iqgap3, Jarid2, Kdm3b, Kdm4a, Kdm8, Kif11, Kif14, Kif15, Kif20a, Kif2c, Kif5a, Klc2, Kmt5b, Kptn, Ldlr, Leprotl1, Lsm4, Maf, Map1b, Map2k7, Mars1,
Mbip, Mbtd1, Mbtps1, Mcrs1, Mex3a, Mex3d, Mgrn1, Msi2, Mthfr, Mturn, Myt1, Nalcn, Neurog3, Nrf1, Nkx2-1, Nop53, Npy1r, Nuf2, Odf2, Otub2, Parpbp, Per2, Phgdh, Pif1, Pimreg,
Plk1, Plscr3, Pnrc2, Prc1, Prpsap1, Ptbp2, Lars1, Pycr1, Qsox1, Ralgds, Rangrf, Rasa4, Rbm12, Rbm3, Reep6, RP23-328F3.4, Rph3al, Rpl10, Rpl10-ps3, Rpl13, Rpl13a, Rpl14, Rpl17, Rpl17-ps8, Rpl18a,
Rpl23a, Rpl27a, Rpl3, Rpl30, Rpl31, Rpl31-ps8, Rpl4, Rpl7, Rpl7a, Rplp0, Rps10, Rps12-ps3, Rps14, Rps15, Rps21, Rps23, Rps23-ps1, Rps25, Rps27a-ps3, Rps3, Rps4x, Rps5, Rps6, Rps6ka2, Rps7,
Rps7-ps3, Rps8, Rps9, Rtp1, Sars1, Scaper, Scn9a, Shmt2, Slc1a4, Slc31a2, Slc6a9, Slc7a11, Slc7a3, Slc9a8, Srcap, Srgap1, Stbd1, Stk32a, Stx16, Sv2a, Tab1, Tbce, Tdrd9, Tecpr1, Tenm4,
Tgif1, Thoc6, Tia1, Timeless, Tle3, Tmc4, Tpt1, Tpt1-ps3, Trib3, Trim66, Troap, Tuba1c, Txnrd3, Ube2c, Use1, Usp33, Utp14a, Vamp2, Vps8, Vwa5b1, Xrn1, Zbtb22, Zfand2b, Zfp516, Zfp618

Study: GSE129299
